Organism: Homo sapiens
Source: Harmonizome dataset CM4AI KOLF21J CRISPRi Gene Perturbation Atlas
Set type: gene perturbation
Association: gene-gene perturbation associations by differential expression of gene A following perturbation of gene B
Measurement: gene expression by RNA-seq

Increased expression (555):
ARMC2, TEX14, CCDC28A, TSEN34, TIFA, EID2, SSBP1, PLEKHM3, ZIC1, RBMX2, ZC3H8, SH3BGR, TRABD, PLD2, SLC35C1, NUDT12, KBTBD8, PLEKHH2, RNASEH2A, GYPC, ZNF460, VAMP1, FAM184B, MANEA, STK11IP,
PLBD1, IRAK4, GPR156, RNF214, ROBO3, PRMT6, FNDC8, MTRF1L, NAA20, SLC25A11, CLMB, PPP2R5D, PICK1, SPAG17, MRPL54, METRN, RNF152, STRIP1, EGFL6, CCDC191, IQSEC3, KYAT1, LPCAT4, ABCA2, GOLGA8B,
RIPOR3, TMEM163, MXRA7, CALD1, RPRD2, ADCY9, ZNF410, BCAP31, CDCA3, RHBDF2, SLC43A1, SLC38A4, ATP6V0D1, COQ9, NLGN4X, SPRY1, DECR1, ANKRD36, KDM6B, CFAP53, CROT, P4HA3, DUSP19, CDKN2D, GJB1,
P4HTM, TRIL, REEP6, MORN2, ESPN, AKR1C1, ECHDC2, EYS, MBLAC1, DCBLD2, PFKFB4, TRIM11, RNASEL, SLCO6A1, PRMT7, KREMEN2, TECTA, CYB561D1, MDFI, MICALL2, TSPEAR, PLA2G15, TRPC4, TUB, PNMA3,
DEGS2, BLOC1S3, PKD1L2, SLC43A2, MTHFR, MCOLN2, CORO7, PRSS35, RGPD2, RGPD6, RAB25, RASSF7, TMEM217, ACOT12, SUSD5, GPRIN1, COLQ, GPR108, HYDIN, MMP21, S100A2, SHD, STX4, NFU1, RASSF4,
RASSF9, PNRC1, ZNF345, CXCL5, NRROS, SUSD2, ZNF557, PSIP1, REL, NBEAL2, FBXO3, RPH3A, HAS1, HAPLN4, TDRD6, RNF139, USP51, RNF138, VCX, ZNF879, INTS5, PARM1, GPR21, C5, HTR3A,
NCDN, BST1, CYP39A1, SLC48A1, CATSPERB, TTC23L, DNAJC30, PROX1, APOBEC3C, KLHDC7A, MRAP2, GPSM2, ATP6V1G2, SOCS3, ITPR3, STPG1, MCMDC2, THSD7A, SLC60A1, GDF3, BRMS1, BEST4, SOAT1, KIFAP3, ZNF227,
CARF, VGLL3, PGAP6, MATCAP2, INTS6L, CFAP161, DISP3, MINDY4B, ARMH1, ZNG1E, NPIPA6, FSAF1, DRC10, H2AC8, MINDY4, SEPTIN3, PIP5K1B, IGFLR1, BEND7, HPS4, PDE4B, PDE4C, BET1L, JCAD, ESS2,
WASHC3, SINHCAF, CIMAP2, ANKRD23, GJA5, FER1L5, MAMSTR, TSSK3, NTRK3, TAS2R4, ECT2L, SPDYE1, GBE1, RHBDL2, CPNE9, ELF3, SOX3, ASNSD1, PPARG, PPARD, ALOX12, ADCK2, SLC26A3, COLEC11, DEPDC1B,
FAM167A, NECAB1, ZNF18, ZNF19, ZDHHC18, ZNF177, TM6SF1, CDK9, KCNAB1, PARS2, MYH10, ZNF25, SLC9A9, RASAL1, CCDC120, LENG8, CLDN20, RBM43, CUL9, CHPF2, GAS2, LYRM9, IFIT2, APC2, MLPH,
ZBTB18, TRIM61, FGFRL1, TELO2, MAD2L1BP, FAM124B, ZSWIM1, PPM1D, GANC, KIFC3, ATAT1, ARHGAP29, DYNLT3, GSTA1, KCNK6, BIN1, FNDC4, ACOX3, DNAJB12, NCKAP5L, SMIM10, SLC14A1, PHLDA3, ERICH2, CUEDC1,
RRP1, CHST15, CLIC2, CLC, INSC, RPGRIP1, REC8, CYP46A1, LMTK3, FAM78B, CSPG5, ERF, DNAJC27, GTF2H2, CKMT1A, FAM120B, MPZL3, ZP3, PHC2, PIANP, PLAC1, SVOPL, CCDC3, CCDC7, CAV3,
JMJD7, CTSA, FZD1, SMIM17, COMT, HSD17B1, COPS5, KLK6, SPRED3, CREG1, HTR1A, CFAP47, VWA2, KDM8, HSD17B8, INF2, NFATC4, DOCK2, SFR1, XG, CRHR2, RMDN2, BAHCC1, PHF2, SIAH3,
TRAPPC5, SPATA2, CHRNA5, EME2, CDHR1, TMEM178B, ZNF783, SLC4A8, UBE3A, ATF6B, FAM222A, FGF1, LRP3, ZNF540, C11orf16, DROSHA, NPFFR2, TAC1, MPND, SWSAP1, RIMS3, ANTXR2, KLF5, ULK3, CDH20,
ENKD1, SPATA18, TRAF3IP3, CDAN1, MMACHC, TCN2, HMBOX1, SLC18A2, WNT5A, TMEM81, CDH24, NOL12, CHP2, AGPAT4, FBF1, AGPAT3, UAP1, LRIG3, PM20D1, C11orf42, GMIP, C22orf23, TAP2, LTB4R, PSMB8,
TMEM200B, MAFB, CHTF8, OGFOD2, ZNF112, DYRK2, CHST7, CHST2, ELMOD1, EYA2, SLIT1, SLIT3, GCNT4, MPDU1, POLL, TMEM8B, DKK2, LOXL3, SLC25A23, HMGA2, GSDMD, PADI3, KCTD14, STARD13, KLHL17,
TRAPPC2B, RHBDF1, CCDC28B, FECH, CYP4X1, FSTL5, GPR141, SLITRK4, SLC7A7, ANKRD35, MECR, LIMS2, C5AR1, KCTD15, PARN, WDR18, PSORS1C1, WDR13, INMT, TMX4, COMTD1, ACTN3, ADGRL4, ZBED8, MAPK8IP1,
ZNF296, ZBED3, ADM5, TMUB1, CELSR3, LY6G5B, WIF1, FCAR, MXD3, MRPL45, DDX31, SLC7A5, MAPK1IP1L, RAB12, NSD3, PCNX2, SNX27, CTTNBP2NL, ANK3, GTF2I, DNAJC7, MAP1LC3B, ADAM10, THYN1, PIK3R2,
DLG5, SLK, RAB1B, ZNF813, EPHA6, SLC71A2, FEM1B, PIGC, RRM2, ZNF180, PNPLA6, MIX23, MGAT3, KLF10, THSD7B, KLHL27, PXMP4, EFHC1, XKR4, AKT3, NSUN4, SIKE1, RAPGEF4, HSD17B14, EXOSC10,
RC3H2, SEMA3F, GCAT, KCTD2, TEK, HSPBP1, GAS6, CENPVL3, PLXNA2, ARTN, ZNF250, GNL3L, LRRCC1, BCHE, ZNF613, TENM3, LRRIQ1, GTF3C6, GON4L, APC, FTO, DYNC1LI1, HSPA4, ZNF770, TMBIM6,
RNPEP, MLH3, RFC1, FNDC3A, CFDP1, PLD5, HELLS, PKIA, PIPOX, WDR55, ZSWIM5, FAM114A1, MXI1, MX2, GALNS, ARRDC4, CEP97, CMTM7, CDYL2, NRXN1, PHLPP2, GALK2, C1orf35, EXOC3, RBAK,
PABIR3, MTMR8, ING1, CSNK2A2, SPSB3, TEX9, ZNF514, USP20, GHRL, RAB39B, SCRIB, EDEM2, DNER, GLYATL2, SLC35G2, ZNF12, LRAT, GRB14, PCYT2, CHRM2, DCTD, PIGX, VAMP7, SLC41A2, MPHOSPH10,
RPS4X, METTL15, TIMP2, ZFP36L1, FGGY

Decreased expression (294):
MMD RBM22 NSFL1C MBD2 ARL6IP5 AHSA1 SC5D MPHOSPH9 FBXO7 MDM2 ATP8A2 CDK5RAP2 KIAA0586 DOCK6 GAREM2 ABR QSOX1 CDC50A AFTPH HYOU1 MRPL30 EMC6 ZNF593 ZNF718 GPS2
PDCD7 CDT1 SPG11 SCGB3A2 TRDMT1 MSRA PCBP1 HMBS RRP12 SSX2IP CIAO2A NHEJ1 STON2 KIAA1143 TENT4A BOLA3 TOP1MT RAD51D TMEM14A GEMIN5 ECH1 ZSCAN12 SLC7A2 FXN DKK3
ITGA2 ASXL1 SSBP4 CPEB3 RRAS DPH7 ZSCAN32 NDOR1 DCPS DHRS7B RPGR ZNF346 UBE4A TERT TULP4 CHMP3 GSTP1 RAB8A ALKBH5 INPP4A RFFL ECI2 ESCO1 GPR137C TIMM17A
EMSY SMC1A TYW1 MTHFS CCDC137 EIF4B RRS1 SLC7A6 POLR3D SELENOS RTL8A AP3M2 SAMD4A UBAP1 GLI2 DDX20 SIRAL1 CHML HIPK1 TMEM125 PRLR ZBTB37 CCT4 UNC45A EIF5
C1GALT1C1 TMEM70 SMIM8 DCP1B MPPE1 NUDT5 TRIM45 SAP30L ASPN GFOD1 P4HA1 DAP ERI2 FPGS GAS7 TRHDE FAABTP CCDC93 LRR1 SIX5 ST3GAL6 PPM1K RNF187 SPC24 CCND3
SCAMP4 ASB1 RCAN3 FBXO44 RHOBTB1 TINF2 DSTYK MIIP PLIN3 PLCG1 NSMAF RNH1 PUS7L NAB2 PGBD1 ZNF500 RACGAP1 MERTK SLC25A19 P2RY1 ATP13A2 E2F1 NARF ETFDH NIF3L1
SMIM13 HMOX2 TTLL12 ABHD6 FAM120C AMMECR1 SLC9B2 LDLRAD4 AP4E1 MAN2B2 POT1 ENHO NXF1 HSF2 HACE1 CPE TADA3 TCP10L P2RY14 UBL7 UBL3 BTN2A2 ABCB7 SNCAIP ZSCAN2
RSAD1 SLC4A4 TMEM107 ZFYVE21 IRAK1BP1 C8orf34 HRAS DNAH7 MAFK ADAMTS10 PITRM1 SRRD VPS39 ITGB1BP1 MAP2K3 LOXL2 SMG9 PTMA TRUB2 FRAT2 SAT2 UBN1 CSNK1G2 ZNF670 REV1
MID1 ZBTB24 TSPAN3 GTF3C1 CHID1 G2E3 SORBS1 IARS2 INIP KNOP1 TRA2B SCN8A NIPBL RNF121 UPK3BL1 DDHD2 OCIAD1 MTMR6 CCZ1 GPATCH1 CBX6 PATL1 DDRGK1 IGSF9B TRIM5
MRPS17 TMEM192 CCNL2 LIAS SKIC8 ZNF512 PLA2G12A ZNF830 WASHC2A RPF1 KBTBD7 SLC17A5 SLC66A2 EEIG1 CHST9 EXD3 URB1 KCNJ6 LMO7 ARHGEF2 ZBTB46 ERVK3-1 KANK2 HMOX1 ACVR2A
RCCD1 PPTC7 PGAM1 FXYD6 COX11 CLN3 KIF20A CHD7 HAUS4 PPP1R12C PGM2 GNG7 NUDT16 LRP12 SLC6A16 PUSL1 EPPK1 STAMBPL1 CYP27C1 UBQLN2 MAP3K12 CDH11 ZNF704 ELK3 BBC3
BAHD1 RSPO4 ATP6V0A1 MEST AFG3L2 TCF12 THOC1 NUP85 MACROD2 MRFAP1 CNOT1 RGS7 FRY MEA1 SLC29A1 SESN1 WDR48 G6PC3 RPL35

Set: LSM6
LSM6 homolog, U6 small nuclear RNA associated (S. cerevisiae). Sm-like proteins were identified in a variety of organisms based on sequence homology with the Sm protein family (see SNRPD2; MIM 601061). Sm-like proteins contain the Sm sequence motif, which consists of 2 regions separated by a linker of variable length that folds as a loop. The Sm-like proteins are thought to form a stable heteromer present in tri-snRNP particles, which are important for pre-mRNA splicing.[supplied by OMIM, Apr 2004] (NCBI Entrez Gene Database, 11157)
